LJP006 HME1 3H-CGP-60474-0.12
Homo sapiens, Enrichr library LINCS L1000 Chem Pert

Set type: genes differentially expressed after treatment with a drug or compound
Resource: https://clue.io/

Up-regulated or higher (80):
APRT, TCTA, PODXL, RNF130, SOX11, DYNLT3, SNX10, PLPPR4, GSE1, CHEK2, SLC26A2, SULT1A1, KARS1, TPD52, IGFBP2, HSD17B4, KRT18, UQCR10, PAPSS2, KDELR3, TSPAN13, BCAT1, IGFBP5, MUC16, CTSH,
CETN3, THY1, HPGD, EPCAM, LEF1, EPHX1, ME1, TSPAN8, NPTX2, TFPI, FZD6, NTS, CYFIP2, COL11A1, GSTA4, NMU, IDH2, RRAGD, ETV1, COCH, CD200, SH3YL1, NSUN5P2, CLIC5, GUSBP3,
ADGRF5, QPRT, ACP6, ALDH5A1, TUBA1A, CPVL, GPRC5B, CLDN10, MYCBP2, STXBP2, TGM2, THBS2, FGF9, TST, MYO5C, EFHD1, SLC16A7, KRT8, CDH1, EMX2, GPX3, GTF3A, INPP5F, GALNT12, ABCC3,
QPCT, NDN, TMSB15A, PAWR, SIDT2

Down-regulated or lower (192):
ABL1, ADM, ADO, ADRB2, ARAP2, AREG, ARID4B, ARL4C, ATF3, AVPI1, BAG3, BCL3, BHLHE40, BMP2, BTG1, BTG2, CAMK2N1, CBLB, CCDC86, CCL4, CCL5, CCNF, CD8A, CDC25A, CDC42EP4,
CDCA4, CDK17, CDKN2AIP, CEBPB, CEBPD, CHIC2, CHST2, CKS2, CLP1, CREM, CSRNP2, CXCL13, CXCL2, CXCL3, CXCL8, DDIT3, DDIT4, DNAJA1, DNAJB1, DNAJB9, DNTTIP2, DUSP1, DUSP10, DUSP4, DUSP5,
DUSP6, DYRK3, EFNA1, ELK3, ELL2, EPAS1, ETS2, ETV5, FEM1B, FEM1C, FEZ1, FHL2, FOSL1, FOXK2, FRMD4B, FTH1, GADD45A, GADD45B, GATA3, GCLM, GEM, GNLY, GTF2B, GZMB, GZMH,
HBEGF, HES1, HILPDA, HMOX1, ICAM1, IER2, IER3, IER5, IGKV4-1, IL32, IRF1, ISG20, JCHAIN, JMJD6, JUN, JUNB, JUND, KDM3A, KLF10, KLF4, KLF6, KLHL21, KRT14, LDLR, LOC388796,
LTF, MAFF, MAP7, MARCKS, MCL1, MED17, MIR22HG, MYC, NAMPT, NEFH, NELL2, NFIL3, NFKBIA, NIBAN1, NKG7, NKX3-1, NR4A2, NR4A3, NRIP1, NUP98, NXT1, OSER1, PDE4B, PDGFA, PELO,
PER2, PFKFB3, PHLDA1, PLAGL2, PLEKHF1, PLK2, POLR1C, PPP1R15A, PTGER4, PTHLH, PTN, PTX3, PXDC1, RAP2B, RAPGEF2, RBM15, RELB, RGS1, RGS2, RHOB, RND3, RNF19B, RORA, RRS1, RSRC2,
SDC4, SERTAD2, SGK1, SIK1, SLC16A3, SLC19A2, SLC30A1, SLC35D1, SLC38A1, SLC38A2, SMAD7, SNAI2, SNAP25, SOCS6, SOX4, SOX9, SPATA2, SPHK1, SPRY2, SRGN, STX3, SUV39H1, TBX3, TFAP2A, TGFBR3,
TGIF1, TIPARP, TNFAIP3, TOB2, TSC22D2, TUFT1, UAP1, VEGFA, VPS37B, WEE1, XBP1, YTHDF1, ZC3H12A, ZCCHC2, ZFAND5, ZFP36, ZFP36L2
